# BRD-K41996876_AG 9_HCC515_6.0_h_10.0_um

Organism: Homo sapiens
Source: Harmonizome dataset LINCS L1000 CMAP Signatures of Differentially Expressed Genes for Small Molecules
Set type: small molecule perturbation
Association: gene-small molecule associations by differential expression of gene following small molecule perturbation
Measurement: gene expression by L1000 assay

Increased expression (28):
CAST, S100A9, MEST, HMOX1, S100A8, CEACAM7, SDC1, VCAM1, EEF1A2, C5AR1, TKT, ZNF185, STXBP2, CLCA2, ALOX5, 1060P11.3, PLBD1, DIPK1A, AQP3, NUDT11, PLEKHM1, FCN1, PTN, XPO7, GNLY,
H2AC6, CD14, ACP3

Decreased expression (17):
ATP5F1E, TOB1, ARL6IP1, CD24, PLK2, SERPINE2, HSPA8, HOXA5, ERAP2, RBKS, IL6ST, CNPY3, PTMA, KCTD5, DKK1, HOXC6, NR2F6
